# Doxycycline 4H Activate Shst18 GSE72403 1

Organism: Mus musculus
Source: Enrichr library RNAseq Automatic GEO Signatures Mouse
Set type: genes differentially expressed between conditions of a GEO RNA-seq study

Up-regulated or higher (250):
Aacs, Aars1, Acp6, Adam15, Adar, Adm2, Agpat1, Agpat5, Akap1, Aldh18a1, Aldh1l2, Alg3, Ampd2, Angptl6, Apba3, Apol11b, Arhgef2, Asns, Atad3a, Atf4, Atf5, Avil, Bcat1, Bop1, Bst2,
Ca6, Cacna1i, Cad, Capn15, Cars1, Cbarp, Ccl2, Ccl20, Cdsn, Cdt1, Cebpb, Cfap43, Chac1, Chchd10, Ciart, Clpb, Cluh, Cox5a, Cth, Ctu2, Cxadr, Cxcl1, Cxcl10, Cxcl2, Cyb5r1,
Ddit3, Ddit4, Dgat2, Dhrs7, Dhx37, Dmrt1, Dnaja3, Dusp5, Dusp9, Eaf1, Eif1, Eif1ad, Eif3f, Eif4ebp1, Emp2, Epop, Etv2, Farsb, Fbxl6, Fgf21, Fhl3, Fosl2, Foxc2, Gars1, Gdf15,
Gemin5, Glrp1, Gm10382, Gm20784, Gm21378, Gm6806, Gm9790, Gnb2, Gnpat, Got1, Gpat3, Gpt2, Grhpr, Gtpbp2, Gys1, H2aj, H2ax, H3c1, H3c15, H3c4, Hax1, Heatr1, Herpud1, Hmgxb3, Hoxb9,
Hrk, Hspa1a, Hspa1b, Hyou1, Iars1, Ier3, Ier5, Ifrd1, Ifrd2, Il11, Il1b, Impa2, Ints1, Jag2, Junb, Khnyn, Klf16, Klrg2, Lars2, Lcn2, Leprotl1, Lingo3, Lonp1, Lrp13, Mafg,
Map2k2, Map7d2, Mars1, Mdh2, Mid1ip1, Mknk1, Mrps6, Mthfd1l, Mthfd2, Mup-ps23, Naa40, Nabp1, Nars1, Nat10, Ncln, Ncs1, Nelfb, Neurl4, Nfil3, Nfkb2, Noc4l, Nol9, Nomo1, Nup188, Nup210,
Oas1g, Otub2, P4ha2, Pcx, Pdcd11, Pfas, Phf10, Pim3, Plaur, Plod1, Plod3, Polr1b, Ppp1r15a, Prdx6, Prpsap1, Psat1, Psph, Lars1, Ptprn, Ptrh1, Pvr, Pycr1, Rbm19, Rbm42, Rcc2,
Recql4, Reep6, Relb, Rhbdd1, Rin1, RP23-328F3.4, Rps11, Rps29, Rps6ka2, Rrp12, Sars1, Sbno2, Scamp4, Scpep1, Scrib, Sele, Sesn2, Sh2d6, Shisa8, Shmt2, Sigmar1, Slc19a1, Slc1a4, Slc1a5, Slc1a7,
Slc20a1, Slc25a22, Slc25a33, Slc25a39, Slc25a5, Slc28a1, Slc2a3, Slc35h1, Slc39a14, Slc3a2, Slc52a2, Slc6a9, Slc7a11, Slc7a1, Slc7a5, Slfn4, Slpi, Snapc4, Soat2, Srm, Stbd1, Stc2, Steap1, Stk40, Syvn1,
Tarbp1, Tars1, Tdrkh, Timm50, Tmem109, Tnfaip2, Tor2a, Trib3, Trim46, Trim66, Tspyl4, Urb1, Usp36, Vars1, Vasp, Vegfa, Vgf, Vldlr, Wars1, Wdr77, Yars1, Zbtb18, Zbtb40, Zfp346, Zfp598

Down-regulated or lower (250):
4930523C07Rik, 5930422O12Rik, Abi3bp, Acadl, Adam22, Adam23, Adamts5, Adamtsl1, Adh1, Ak1, Aldh1a1, Angpt1, Ankmy2, Ankrd35, Ankrd44, Aox1, Aplnr, Apoe, Arhgap18, Arid4b, Art4, Aspn, Atrx, Bmper, Btla,
C1qtnf3, C3, Cacna2d1, Calml4, Casp6, Cavin2, Cbr2, Ccdc152, Ccdc80, Cd1d1, Cd209f, Cd300ld4, Cd34, Cd55, Cdh26, Cdk15, Celf2, Cenpf, Cfh, Cilp, Cirbp, Cldn34c1, Clk1, Cntln, Col11a1,
Col12a1, Col14a1, Col1a1, Col3a1, Col5a2, Col8a1, Col8a2, Cplx2, Cpq, Cpt1a, Cpxm2, Cryab, Cthrc1, Ctnnal1, Ctss, Cyp1b1, Dclk1, Dcn, Dipk2b, Dkk3, Dlg3, Dmd, Dock10, Dock11, Dpep1,
Dpp4, Dpt, Dpysl3, Dsel, Ebf1, Eef1a2, Efemp1, Emp1, Epha3, Erbin, Fat4, Fbxl13, Fgf1, Fgf7, Fhod3, Fibin, Fkbp7, Fli1, Fmo2, Fmod, Fndc1, Frk, Fst, Gas6, Gcc2,
Ghr, Glt8d2, Glul, GM10172, Gm10563, Gm14392, Gm15772, GM21961, Gm3755, Gm42957, Gpm6b, Gria3, Gsn, Gulp1, Hacd4, Hmgn5, Hsd17b11, Hspb7, Igf1, Il33, Inpp5k, Islr, Itga10, Itgbl1, Itm2a,
Kalrn, Klhl24, Lama2, Lamc3, Layn, Lmntd1, Lox, Loxl3, Lrrc75b, Lrrcc1, Ltbp2, Lum, Ly6c1, Lynx1, Lyz2, Maf, Maml2, Mef2c, Mettl21c, Mfap4, Mfap5, Mgp, Mgst3, Mme, Mrc1,
Ms4a4a, Ms4a6b, Ms4a6c, Ms4a7, Myh4, Myh8, Ogn, Olfml2b, Olfml3, Ophn1, Oprl1, Or8b53, P2ry12, P4ha3, Palld, Pbx1, Pcmtd1, Pcsk5, Pde4d, Pde5a, Pdgfc, Peg10, Pgm5, Phex, Phldb2,
Pik3ip1, Pkia, Plcb4, Plce1, Plscr4, Ccn3, Postn, Ppp2r3a, Prelp, Prrx1, Ptbp2, Pvalb, Rabgap1l, Rarres2, Rnase4, Rnf150, Ror1, S100a16, S100a4, Scai, Scn7a, Scx, Sdc2, Selenop, Sla,
Septin6, Sesn1, Sfrp1, Sgce, Skap2, Slc16a4, Slc43a3, Slc4a4, Smarca1, Sod3, Spata6, Srpx, Srpx2, St6gal1, Sulf1, Tbc1d23, Tbc1d8b, Tef, Tek, Tent5a, Tfpi2, Tgfb2, Tgfb3, Thbs2, Thbs4,
Thra, Tlr7, Tlr8, Tmem100, Tmem106b, Tmem252, Tnni1, Trdn, Trp53inp1, Trpc5os, Tspan2, Tspyl5, Ttn, Twsg1, Txnip, Vcan, Vegfd, Vmn2r1, Wnt9a, Xirp1, Ypel5, Zbtb20, Zdhhc20, Zfp182, Zfp354c

Study: GSE72403
